Organism: Homo sapiens
Source: Enrichr library LINCS L1000 Chem Pert
Set type: genes differentially expressed after treatment with a drug or compound
Resource: https://clue.io/

Up-regulated or higher (74):
- TMEM158 (transmembrane protein 158)
- PPP1R15A (protein phosphatase 1 regulatory subunit 15A)
- TXNRD1 (thioredoxin reductase 1)
- TGFBI (transforming growth factor beta induced)
- TPD52L1 (TPD52 like 1)
- PERP (p53 apoptosis effector related to PMP22)
- ODC1 (ornithine decarboxylase 1)
- PTGES (prostaglandin E synthase)
- CHST1 (carbohydrate sulfotransferase 1)
- MKNK2 (MAPK interacting serine/threonine kinase 2)
- HSPA6 (heat shock protein family A (Hsp70) member 6)
- STX1A (syntaxin 1A)
- PLAUR (plasminogen activator, urokinase receptor)
- LAMA3 (laminin subunit alpha 3)
- ATF3 (activating transcription factor 3)
- ABHD4 (abhydrolase domain containing 4, N-acyl phospholipase B)
- PGC (progastricsin)
- AKR1C1 (aldo-keto reductase family 1 member C1)
- MT1X (metallothionein 1X)
- PHKA1 (phosphorylase kinase regulatory subunit alpha 1)
- BAG3 (BAG cochaperone 3)
- SPOCK1 (SPARC (osteonectin), cwcv and kazal like domains proteoglycan 1)
- KRT6A (keratin 6A)
- NQO1 (NAD(P)H quinone dehydrogenase 1)
- G6PD (glucose-6-phosphate dehydrogenase)
- CDKN1A (cyclin dependent kinase inhibitor 1A)
- ALDH1A3 (aldehyde dehydrogenase 1 family member A3)
- PLEKHM1 (pleckstrin homology and RUN domain containing M1)
- ABCB6 (ATP binding cassette subfamily B member 6 (LAN blood group))
- MT1M (metallothionein 1M)
- NELL2 (neural EGFL like 2)
- UPP1 (uridine phosphorylase 1)
- CTSL (cathepsin L)
- PHLDA1 (pleckstrin homology like domain family A member 1)
- SLC7A11 (solute carrier family 7 member 11)
- FN1 (fibronectin 1)
- HSPB8 (heat shock protein family B (small) member 8)
- SIX1 (SIX homeobox 1)
- FOSL1 (FOS like 1, AP-1 transcription factor subunit)
- S100A10 (S100 calcium binding protein A10)
- GOLM1 (golgi membrane protein 1)
- KRT18 (keratin 18)
- TACC2 (transforming acidic coiled-coil containing protein 2)
- KLF4 (KLF transcription factor 4)
- DPP4 (dipeptidyl peptidase 4)
- P3H2 (prolyl 3-hydroxylase 2)
- ANXA3 (annexin A3)
- AKR1C2 (aldo-keto reductase family 1 member C2)
- POPDC3 (popeye domain cAMP effector 3)
- SPRR3 (small proline rich protein 3)
- ME1 (malic enzyme 1)
- SLPI (secretory leukocyte peptidase inhibitor)
- TM4SF1 (transmembrane 4 L six family member 1)
- NOSIP (nitric oxide synthase interacting protein)
- THBD (thrombomodulin)
- GNA11 (G protein subunit alpha 11)
- CYP1B1 (cytochrome P450 family 1 subfamily B member 1)
- MT2A (metallothionein 2A)
- TUBB2A (tubulin beta 2A class IIa)
- ALDH3A1 (aldehyde dehydrogenase 3 family member A1)
- HPSE (heparanase)
- ATP6V1G1 (ATPase H+ transporting V1 subunit G1)
- SQSTM1 (sequestosome 1)
- YWHAZ (tyrosine 3-monooxygenase/tryptophan 5-monooxygenase activation protein zeta)
- GNAS (GNAS complex locus)
- GMPR (guanosine monophosphate reductase)
- CRISPLD2 (cysteine rich secretory protein LCCL domain containing 2)
- DSG3 (desmoglein 3)
- HMOX1 (heme oxygenase 1)
- ANXA1 (annexin A1)
- SLN (sarcolipin)
- MLPH (melanophilin)
- HSPH1 (heat shock protein family H (Hsp110) member 1)
- MALT1 (MALT1 paracaspase)

Down-regulated or lower (63):
ABAT ADD3 ADIRF ARHGDIB ATP10B BBOX1 CAT CCL20 CFH CP CXCL12 CYB5A CYFIP1 DDB2 EVL F12 FABP1 FAM13A GATA2 GATM GBP1 GREM1 H4C3 HPGD IGFBP2
KANK1 KHDRBS3 KRT20 MBP MYLK NNT NREP NRN1 OLFM4 PCK1 PCLAF PLAT PLSCR4 PRKCA PTGDS PTGS2 RELN RGS1 RGS2 SEPTIN11 SERPINE2 SGCB SH3BGRL SKP2 SLC27A2
SLC3A1 SLC75A1 SPINK1 SULF1 SULT1C2 TCFL5 TLE1 TNS1 TNS3 TOP2A TOX3 TSPAN8 VCAM1

Gene list: LJP006 HT29 24H-withaferin-a-3.33
